Set: JW-74
Species: Homo sapiens
Database: Enrichr library LINCS L1000 Chem Pert Consensus Sigs
Set type: genes differentially expressed after treatment with a drug or compound
Resource: https://maayanlab.cloud/sigcom-lincs/#/Download

Up-regulated or higher (245):
A2M, ABCA8, ACKR3, ADGRF5, ADGRL4, ADH1C, ADO, AGR2, AK4, AKAP7, ALDH3A2, ALDOC, ANGPTL4, APLNR, AQP1, AQP4, ARC, ARG1, ARHGDIB, ASCL1, ASS1, ATP1A2, ATRAID, BCL11B, BHLHE41,
C2CD2, CA12, CCL18, CCNL2, CCR1, CD151, CD163, CD1E, CD302, CD93, CDH5, CFI, CHI3L1, CHL1, CLEC5A, CNIH3, COG2, COL1A2, COL4A2, COX17, COX7A1, COXFA4L2, CPVL, CRABP1, CRIP2,
CRLF1, CSRP1, CXADR, CXCL5, CYP2E1, DDIT4, DEGS1, DHFR, DPM3, DPP4, DSTN, DUT, E2F2, EAPP, EFNA1, EIF1AY, ENO2, EPS8, ERLIN2, F5, FABP5, FCGBP, FCGR2A, FN1, FSTL1,
GALNT12, GALNT2, GANAB, GAP43, GLUL, GM2A, GMFG, GNAS, GOLGA8A, GOLM1, GOLT1B, GPER1, GREB1, GSTA4, HEY1, HILPDA, HIRA, HK2, HMGCS1, HMOX1, HOPX, HP, HSD17B6, HSPG2, IFI27,
IFI44, IFI44L, IFITM1, INHBB, INSIG2, INSM1, ITM2C, IVNS1ABP, KDM3A, KDM5D, KIF1B, KIF5C, KLHL23, LANCL1, LDHA, LIPG, LRIG1, LSM5, LSM7, LTF, LZTFL1, MAOA, MAOB, MAPKAPK2, MARCKSL1,
MCAM, MCM6, MCOLN1, MEOX1, MGST3, MICAL2, MLPH, MMP12, MMP9, MRPS16, MS4A3, MS4A4A, MSX1, MT1E, MT1F, MT1G, MT1H, MT1HL1, MT1M, MT1X, NCAM1, NDRG1, NDUFA7, NDUFB6, NEK3,
NELL2, NFIB, NKX2-1, NOTCH3, NPY1R, NR1H2, NRN1, NSD2, PAN2, PBX1, PCLAF, PCNA, PCSK6, PDIA3, PECR, PEG3, PFKL, PLA2G2A, PLGRKT, PLIN2, PLN, PLOD2, PLXDC1, PMP2, PODXL,
POLI, POLR2L, PPP1R13B, PRDX2, PRDX4, PROM1, PTP4A2, RAB20, RAD23B, RBM8A, RBP1, RCOR1, RESF1, RETREG1, RGS10, RLN2, RNASE1, RORA, RPIA, RPL36, RPS4Y1, S1PR1, SATB2, SCG5, SCGB2A2,
SELENBP1, SELENOW, SEMA4C, SERPINB2, SETD6, SLC4A4, SLN, SMYD2, SNRPD1, SNRPF, SORBS1, SORD, SOX11, SPP1, SRSF5, STEAP1, STK38L, TARBP1, TBCA, TCIM, TENM1, TF, TFF3, THBS4, TIE1,
TMEM204, TMSB15A, TNC, TP53I11, TRAT1, TREM1, TRIM36, TSPAN8, TXN, TXNL4A, TYMS, TYRP1, VASH1, VWF, WDR7, ZNF302, ZNF329, ZNF419, ZNF432, ZNF586

Down-regulated or lower (248):
GMPS, GJA1, PDGFD, IPO13, PITX2, GAD1, ANO3, HSPH1, KRT17, PBX3, TERF2, PLAT, DVL3, MYBL1, AUTS2, OGFRL1, VCAM1, KLHL2, CSTA, CCL5, FAM50A, OSR2, TPD52L1, GRIA2, MET,
CX3CR1, RIPOR2, ADAM17, SERINC5, WSB2, CHN1, BIRC3, PLEKHM1, PELI1, PTGER4, TBC1D9, CCN2, SCGB2A1, SNAP23, CHST15, IGF2BP3, CDC20, PDP1, GPRC5A, GPRC5B, PSAT1, MMP11, TCL1A, FKBP4, RAB15,
POLR1B, GPC3, ECM1, EHD3, WT1, LIMS1, EGR1, PRKACB, DST, CASP2, EIF5A, CAST, CRISP3, AMOTL2, STUB1, PGAM1, NMNAT2, RRAS2, KRT81, ISG20, CIAO3, VSNL1, OSBPL10, RGS13, GEM,
IGSF3, PCCA, GLS, LAMB3, SRC, MAP3K5, STAG3, SYT1, TFAP2C, STAP2, BCR, SCPEP1, AIM2, MTCL1, TLE4, SGK1, SPOCK1, LAGE3, DCN, LRRC17, PTGER2, PPME1, HSPA4, CLDN1, EPHA2,
HSPA4L, PLA2G4A, HPGD, MEIS2, GRB7, VPS37B, PCLO, VPREB3, FOXF2, MSLN, ARPC4, SPR, AKR1C1, WBP1L, USP11, KRT13, AXL, RND3, CYB5R2, TNFRSF10B, RGS20, RHOBTB3, IFIT2, NF2, KCNK1,
TLR4, GZMA, LOXL2, NR3C1, JCHAIN, IL6, DEFB1, CLU, SLC3A1, DAXX, LPIN1, CYCS, HOXB7, MMP7, PRKAR1A, AKR1B1, EPHB2, TWIST1, COL5A1, KRT14, HMGCS2, USP6NL, PKD2, HOXC6, MS4A1,
CXCL14, COL4A5, CDC42SE1, MRPL28, CCN1, STK10, TNFSF10, LAMC2, MTMR1, CNP, MITF, PID1, CHMP4A, ATP2B2, PLAU, FBN2, ATP6V1A, FXYD2, UPK1B, UPK1A, FBLN1, WIF1, PEG10, PDGFRA, PSD3,
PAX5, INA, BLNK, KRT19, TNS3, ZNF721, DAB2, CEACAM6, TRIM29, HOXC10, PERP, PHTF2, SPRR3, RELB, ZBTB38, PHLDA1, ARID5B, LHFPL2, AP2B1, SFRP1, HOXB6, COL11A1, ERBB4, SNAP25, KLF2,
HACD2, FBXO2, PAPSS2, UGT2B28, NAV3, ALCAM, BICC1, PTGDS, ABCC5, WASF1, MYLK, CRYM, S100A2, SERPINA1, PPP1R3C, PCCB, ST6GALNAC2, ZNF185, ARNT2, NGLY1, SULT1C2, KRT5, MATN2, DKK1, DUSP1,
FZD2, TMT1A, CXCL10, OGN, NR2F1, NME4, TAX1BP1, PRAME, SEMA3C, CTBP2, CDC42EP3, SGCE, AKR1C3, BASP1, THBS1, RGS4, ANXA2, EEF1A2, P3H2, SORBS3, FABP6, DRAM1, MAMLD1
